Organism: Homo sapiens
Source: Harmonizome dataset LINCS L1000 CMAP CRISPR Knockout Consensus Signatures
Set type: gene perturbation
Association: gene-gene associations by differential expression of gene A following perturbation of gene B
Measurement: gene expression by L1000 assay

Increased expression (250):
MEF2C, RPS4Y1, CASP10, KLK10, CEACAM5, EIF1AY, RB1, ADI1, LPAR6, IFIT1, DPYSL3, NID1, MX1, CLIC5, RCBTB2, CD93, RGCC, SPON1, KDM5D, JCHAIN, CFI, CHP1, IFI27, KLF5, AQP3,
DACH1, BHLHE41, PLA2G2A, ACP5, AQP1, FRZB, AEBP1, ST6GAL1, IFI44, MYH10, IGFBP2, MYH11, IFITM1, TNFSF10, MSLN, A2M, IARS2, TMSB15A, CD200, S100A8, COBLL1, PIP5K1B, KLK11, GIMAP6, CTSS,
NDNF, ARHGEF3, IL13RA2, TSPAN7, ACKR3, ADIRF, GJA1, PUF60, SFRP4, PODXL, ZFP36L2, TBX2, COLEC12, SLPI, BCAT2, CLDN3, SDC1, ANGPTL2, ATP10B, CCN2, PCK1, ID1, RNASE1, SIK1, NDFIP1,
SPARC, EFNB2, TSPAN12, PDGFRA, CRIP2, ERBB3, IFI6, ST6GALNAC5, ID4, IL10RB, CEBPA, MAF, RAPGEF5, FCGR2B, UBAP2, CD14, CSF1R, OAS2, TNNT1, KAZN, MECOM, IRF7, ECM1, CHST15, DCN,
MELK, GIMAP4, WWTR1, SCNN1A, CXCR4, COG7, CXADR, TPPP3, BGN, FABP1, MYO1D, ISG15, STON1, ANOS1, DDAH2, AOPEP, GPX3, CCR2, CDH5, HLA-DRA, AKR1C3, HTRA1, REEP1, RSAD2, LAMP3,
TM9SF3, CEACAM6, CASP2, HMGCS2, TRIB2, TBC1D9, SELENBP1, COG2, EMP2, PBX3, C1R, CFH, RTP4, G3BP1, SPIN1, CYP1A1, HLA-DPA1, SLC12A2, HSPA2, ACTC1, DEPP1, GOLIM4, DKK3, IFIT3, PPP1R13B,
PTPRO, LAPTM5, MAP7, KLK6, NR4A2, NOTCH1, PDZRN3, ZFPM2, MYCL, ENC1, CSRP2, PLN, FBP1, GSN, DDX60, NEFH, ITM2B, ANGPT1, MAB21L2, MXI1, CPE, FXYD3, SLN, SLC26A2, ID3,
FOLR1, SERPINF1, RNASE6, KANK1, IGFBP5, NSG1, COQ8A, LMO2, ENG, AKAP1, FLI1, BACE2, MUC16, ABLIM1, ZBED2, PKIA, IFI44L, KLK8, PPL, ZNF124, TICAM1, FBXO21, FZD5, ZKSCAN1, TRIM8,
CEACAM1, S100A6, PRELP, TIE1, WFDC1, PPIC, VSIG4, KRAS, VIPR1, LRRC15, SORBS1, RHOB, DDX3Y, AKR1C2, GLUL, CMAHP, DHFR, XPO7, LEF1, PNOC, FSCN1, BDH2, NR4A1, GPM6A, GAS6,
CTSK, GNE, EML1, PDLIM3, KDM3B, FILIP1L, SERINC5, CD74, CLEC2B, CEMIP2, LGALS9, MYOF, KCTD12, PTGER2, POLR2J2, HLA-DRB1, MAST4, KIF5C, NMU, MGST2, MX2, SLC39A4, C3, PRUNE2, ARNT2

Decreased expression (248):
IKZF1, TLCD3A, NFKBIE, POSTN, CCR7, BEX1, XIC, MMP9, RUNX3, FRS2, CST7, GNG11, SCGB2A2, CAPN6, HAL, PITX3, TNFAIP8, PDZK1, CTSG, MS4A3, CA12, LTF, PLOD2, ELANE, MS4A1,
CCL19, PRKCB, SERPINA1, TESC, BTF3P11, DKK1, NUCB2, CXCL8, IGF2BP3, PACSIN3, SCGB1D2, TRIB3, ZNF281, TLR4, DUSP2, ITK, PIP4K2A, TARP, FKBP11, KCNJ16, TFRC, STC2, TCN1, CCL20, ABHD6,
PPM1H, STK26, DEFA4, ABHD4, IL7R, SHTN1, MAGEA3, BIRC3, CDCA4, ADGRE1, GCH1, DMXL2, AZU1, NOTCH2NLA, PAPPA, DHRS2, CD8A, CXCL5, SLC38A1, SMOX, MGLL, DDX21, GZMK, DSP, DHDDS,
CXCL12, ME1, VAV3, P4HB, FYB1, PTGER3, PEG3, CAMP, SACS, CSF3R, PXDN, GZMA, YTHDF1, PIK3CD, RIPOR2, RNF24, HYOU1, HERPUD1, KCNJ2, OGFRL1, MPHOSPH6, PLEK, ASPH, LDOC1, TMED3,
IGFBP4, PDE4DIP, FGG, AGR2, ACSL1, LPAR1, IL2RB, PDZD8, ITM2A, NSMAF, AHNAK2, ZNF267, ANO10, DNAJC10, RAB32, DNAJB9, ABCC3, TFF1, GAL, SLC75A1, IKBKE, KRT8, CD48, SERP1, USP36,
UGCG, S100A12, PYCR1, NIBAN1, MSRB1, PLIN2, BDNF, EREG, ODC1, GOLGA4, F5, MBL2, FAM174B, IGFBP1, TCL1A, MGAM, PAX5, NQO1, KRT19, ARPP19, JARID2, TM4SF4, JAK1, NAP1L2, RAD23B,
S100P, ANXA3, CEACAM8, PAPPA2, SMARCA1, DBN1, NKG7, NUDT11, P2RX5, IL32, PLA1A, RCHY1, GNG12, SLC7A11, MPO, LYN, IL11, KDSR, CCL5, TAF1D, TENT5A, PRTN3, COL4A5, TSPYL2, NUSAP1,
CHIT1, GZMH, STK10, IFT20, SLC7A1, AMDHD2, CPD, BET1, LSR, PITPNC1, ARHGAP32, CCKBR, DYNLT1, FGF2, TRIO, BAG2, HP, IER2, BCL2A1, SELL, OTUD3, DDIT3, RAB3B, PSG5, ABCB1,
KLRK1, CD2, BATF, STK32B, SRGN, DKK4, GZMB, PAQR3, ACTN1, CBX6, ZMAT4, ZNF107, SOCS2, CTSW, ZNF516, CD3D, WWC3, KRR1, CXCL9, PHIP, DNAJA3, CITED2, STK17A, CALML5, RASGRP1,
DPH5, PTPRG, SLC22A4, PVR, AK4, ARHGAP15, HOXC10, PPIF, LYST, PTGES, TNC, FBN2, FCMR, FADS1, PDZK1IP1, GPR88, GOLGA8A, PRR7, LAIR2, SEC62, ZNF580, CD19, NAMPT

Set: SRR
serine racemase.  (NCBI Entrez Gene Database, 63826)
Link: https://ncbi.nlm.nih.gov/gene/63826
